Organism: Homo sapiens
Source: Harmonizome dataset LINCS L1000 CMAP Chemical Perturbation Consensus Signatures
Set type: small molecule perturbation
Association: gene-small molecule associations by differential expression of gene following small molecule perturbation
Measurement: gene expression by L1000 assay

Increased expression (191):
MEST DDX47 RGN SLFN12 NUDT15 PRUNE2 ZNF35 CDK14 MRPS27 PRL SARS2 QTMAN SLAMF7 SERPINB2 COX10 PARL TBCB LST1 ZSCAN31 IFITM3 DNAJC24 ZNF33B KIF5B TES HNMT
CD48 C12orf43 BANK1 KLF12 MYO15A LYRM4 LAT2 BABAM1 EVI2A SNTB1 WDR70 PCLAF AIM2 GUCY1B1 ZNF140 NOL11 TINF2 TRMT13 RBMS3 FMO3 TYMS MAPK9 OBI1 UQCC1 MUC6
DMAC2 RAB23 COMMD8 SIX3 CCL11 RCBTB2 IL12RB2 TAAR3P SPRR1B ADH1A CD84 AOX1 PIBF1 GSTA4 CD69 WARS2 IRAG2 ZNF146 ZNF345 MICU2 ARHGAP15 TBCE GBP1 LCP2 FIBP
RYK TEX41 MAPK6 YARS2 FAM32A BHMT2 UCP1 CYTIP MTPAP AZI2 SPATS2 CSNK1G3 DYNC1LI2 CSH1 TBC1D9 LOC100130331 COPS2 DUT SAYSD1 ASAP2 ZNF415 ZNF202 LY6D OTOR IL2RB
CREB1 CDYL SPRR2B SPRR3 GVINP1 IRF9 THAP12 FUT1 ST3GAL4 PNOC CYP7B1 KRAS CD53 MAN1A2 TFB2M SPRR1A DNAAF2 ALDH3A2 RTP4 MRPL11 SLCO1B1 ATP8A2 VPS8 SCNN1G PAFAH1B1
BASP1 APIP IL1RN NME6 ADAM30 PTPN7 TOR4A ZNF250 RASL12 CCND1 NR1H2 EFNA5 CCL20 AOAH RBM3 RNPS1 TNF SCN10A OTC CD58 ERBB4 SLC34A1 GH1 UXT CARTPT
PFKM GABRA1 TRPC3 HSPB6 ZNF148 ZNF576 TOGARAM1 ATXN10 KRT10 FAM50B LPAR6 HCN2 FAM216A MMP12 SMARCD3 SLC10A1 FSHB CAMTA1 SP140 EPHB3 CD300A ADAMTSL3 AKIP1 CXCR6 CFHR2
APOBEC3A PRPSAP2 PYROXD1 ZSWIM1 PCP4 RSRC1 SMYD3 LARS2 TAS2R4 PDSS2 KRT6A ABT1 MYOD1 ARMC8 NDUFB5 TEFM

Decreased expression (238):
SMG7, BCAP31, SLC35A2, MBD1, NF2, COASY, HK1, ALPG, UBA1, SLC16A10, ANGEL1, PDHA1, PPP4R4, SULT1A2, UXS1, CACNA1I, TIMM17B, TRAM2, AFF1, EIF5B, ZNF510, SFXN3, DHRS2, SPTLC2, GLB1L2,
MAFG, SH3BP5, IQSEC2, G6PD, NUDC, CDK16, THOC2, AGO2, ACSL3, HACD2, ATP6AP1, TMEM164, AREL1, FAM222B, SLC5A6, PQBP1, FAM50A, PLXNA3, SCAMP3, ZER1, SMOX, YWHAZ, NAAA, PRPF3, PHKG2,
HECTD3, SLC25A1, PARP12, GRIK4, EOLA1, RNF24, SYNCRIP, CLN8, PIP4K2C, TRIP12, CIDEA, COQ8A, CEMIP2, MCM3AP, EPRS1, ASPHD1, TNXB, TST, LETM1, TOMM34, KATNB1, TAFAZZIN, MTM1, ANPEP, POU6F1,
PTGER1, LRRFIP2, GARRE1, COL9A3, H2BC21, UBAP2, BTBD18, TEX261, APOD, SLC5A2, GLB1, CTPS2, UQCRH, CLCN7, APLP2, SEMA3G, TSPAN3, EBNA1BP2, SEC31A, CSNK1D, GSPT1, VDAC2, WIF1, SNRNP200, VIPR1,
LUZP4, SMARCA2, TLE6, YBX1, BEGAIN, PSME4, CRYBG1, SPATA2L, MST1R, CTRL, GDPD3, ATP1B3, ATP6V0D1, PRSS3, ULK1, GAD1, SH3BGRL3, CIB1, H2AJ, KRT85, AQP2, SULT1A1, CSNK2A1, CCT3, AHSA1,
EGF, LYPLA2, CRIP2, SEMA6D, TPR, ZCCHC2, TESK2, PPARD, TATDN2, CRAT, ENTREP1, PLOD3, MROH7, GREB1, CTDSP2, EIF2B4, DLX2, PRDX6, TRANK1, LRP1B, B4GALNT1, ZNF440, POR, KDSR, UMOD,
MECP2, DIO2, TECR, DDRGK1, FBP1, DNASE1, SGCG, PDK3, EOLA2, USP12P1, SMPD3, TAPBP, USP53, YKT6, CRIP1, SLC20A1, RPL10L, RPS6KA2, DPYSL2, INF2, MAP3K3, ERVMER34-1, SLC46A3, MMP2, BCORL1,
ANK3, EMD, MYO5C, RASGRF1, GAA, WDTC1, TRIM36, ICAM5, IDS, FMR1, IDH3G, PLXND1, LINS1, USP9X, PABPC3, PGK1, OGA, PSMD1, DTX3, LCAT, MYOM2, MED14, SLC30A1, RGP1, PLEKHA6,
PIGZ, PDK4, SMC1A, DGKA, EPCAM, TXLNG, ZDHHC14, NUP188, TMBIM6, GORASP1, OS9, BCR, COL17A1, POU2F1, PEX11A, CHMP1A, C3orf52, MTMR10, KRT3, PLEC, CCL2, LAGE3, TIMP2, CTSA, POLR2B,
REEP4, UBFD1, RGS6, SMIM14, TPSAB1, ACSL6, DCLK2, PIAS1, RASA4, MT1H, ARHGAP17, ACD, PDXDC1

Set: BRD-K04495110
